GNA12
Homo sapiens, CM4AI KOLF21J CRISPRi Gene Perturbation Atlas, Harmonizome

Up-regulated genes (325):
ABCB4, ABCC8, ACKR3, ACRBP, ACSBG2, ACSS1, ACTA2, ACTC1, ACTL8, ADAM20, AHSP, AKAP14, AKAP6, ALOX15B, AMIGO2, ANKFY1, APCDD1, APOA1, APOBEC3H, APOLD1, AQP4, ARHGEF25, ATG2A, ATXN7L2, B3GALT9,
BAHCC1, BBS2, BCHE, BGLAP, BTBD19, BUB3, C10orf90, C19orf85, C2CD2L, C3orf49, C6orf136, CARD14, CCDC159, CCDC181, CCDC194, CCDC85A, CDC42EP1, CDNF, CFB, CHRNG, CIMIP5, CKM, CLDN23, CLIC5, CLRN1,
CLUL1, CNDP1, CNTFR, CNTN5, COLQ, CPLANE2, CREG1, CRIPTO3, CRTAC1, CRYGN, CSPG4, CYB561A3, CYGB, CYP2C8, CYP2S1, DCAF12L1, DDX24, DES, DGCR6, DGKI, DIABLO, DNAAF8, DPPA4, DUSP18, ECE2,
ECSCR, EGFR, EIF2B3, EIF3A, ELAVL3, ELFN2, ENDOD1, ERN2, ESCO2, EVPL, FABP12, FAM110C, FAM43B, FAM90A26, FCRL5, FGF7, FGF8, FICD, FIMP1, FMO1, FNDC11, FNDC7, FOXI3, FPGT, FTCDNL1,
FUT1, FXYD2, FXYD3, FZD9, GABBR2, GABRG1, GALNTL5, GCNT7, GDF3, GGTA1, GHDC, GJA4, GJD3, GNAT1, GOLGA8T, GP1BA, GPR62, GRM2, GSG1L, GTF3C1, H2AC4, H2BC11, H4C12, HAL, HAPLN2,
HARBI1, HBEGF, HCN3, HMGCLL1, HMGN1, HSP90AA1, HSPD1, HTRA3, IGSF11, INHBC, JHY, JUN, KCNC2, KCNJ2, KIAA1217, KLB, KLC2, KRTCAP2, KRTCAP3, KRTDAP, LAMA4, LAT, LDB1, LGALS12, LMTK1,
LOC124902694, LOC124903233, LOC124904542, LOC124906892, LRRC26, LRRC56, MADCAM1, MAF1, MAG, MAMSTR, MAP1LC3B2, MARCKSL1, MATN4, MDGA1, MLIP, MLN, MMP21, MROH8, MT1G, MT1M, MUCL3, MYL5, MYOZ1, MZB1, NANP,
NCCRP1, NCOA2, NDST2, NIPAL2, NOL4, NPAS4, NPIPB7, NTSR1, NUP62, NUPR1, NUTM2A, OAZ3, OLAH, OR2A14, OR2G6, OR2H2, OR7D2, OSR2, PADI2, PANX2, PCDH19, PCDHA11, PCDHGC3, PDCL2, PGBD4,
PHF14, PIWIL2, PLAAT5, POLR2J3, POPDC2, POU3F2, PPBP, PPP1R3D, PPP1R42, PROK2, PROX1, PRRT1, PRSS22, PSG11, PTGR3, R3HDML, RAB6D, RADX, RBL2, RBM19, RBM39, RBM43, RELL2, RFX4, RGPD1,
RGS11, RHBDL2, RHCE, RHOF, RPA4, RPL32, RPS17, RPS6KA4, RPUSD2, RTL5, S100A14, S1PR1, SAXO5, SBSN, SCG2, SCGN, SCIN, SDCBP2, SDR42E1, SERPINB8, SERTAD4, SFRP4, SFRP5, SIDT2, SIRPB1,
SLC17A7, SLC24A5, SLC2A9, SLC38A3, SLC39A4, SLC47A1, SLC49A4, SLC4A1, SLC9C2, SMARCAD1, SMIM41, SNAP91, SNAPC2, SNX31, SOX10, SOX6, SPAAR, SPAG4, SPATA32, SPMIP3, SRP9, ST8SIA2, STING1, SUGCT, SUSD2,
SUSD5, SYTL5, TAS2R31, TBX18, TBX6, TCAP, TCEAL8, TESK1, TFCP2L1, THAP12, THEMIS2, TIFA, TLCD2, TMEM184A, TMEM190, TMPRSS11D, TMPRSS11E, TMSB15C, TNFRSF25, TP53TG5, TPPP, TRIM63, TRIM72, TRPC7, TRPM2,
TRPV5, TSHZ2, TSLIG3C, TSNAXIP1, TTC38, TTR, UBE2QL1, ULBP3, ULK3, UNC5B, UNC93A, VBP1, WDCP, WNT5B, WNT9A, ZBTB32, ZMYM3, ZMYND15, ZNF2, ZNF536, ZNF546, ZNF683, ZNF707, ZNF823, ZNF843
